Organism: Mus musculus
Source: Enrichr library Gene Perturbations from GEO
Set type: genes differentially expressed after knockdown, knockout, mutation or overexpression of the named gene
Resource: http://www.ncbi.nlm.nih.gov/geo/

Up-regulated or higher (365):
Aadac, Abhd17a, Abhd4, Acadm, Acads, Acadvl, Aco2, Acsl5, Acta2, Actg2, Acy1, Ada, Adh1, Ak2, Akr1a1, Aldh1b1, Aldoa, Amn, Anapc13, Anp32b, Anxa2, Ap2m1, Ap2s1, Apoa4, Apoc3,
Aprt, Aqp1, Arf5, Por, Arg2, Arhgdia, Arhgef16, Arpc2, Arpc3, Atp13a1, Atp5f1d, Atp5f1e, Atp5if1, Atp5mc1, Atp5me, Atp5mf, Atp5mj, Atp5mk, Atp5po, Atp6v0c, Banf1, BC094435, C1qtnf12, Ca3, Capns1,
Casp3, Cbr1, Ccnd2, Cd74, Cda, Cdkn1a, Cdr2, Cdx2, Ces2a, Ces2c, Cfd, Cgref1, Chchd10, Chchd2l2, Cisd1, Ckb, Cldn15, Cldn3, Cldn4, Cldn7, Clic1, Cnih1, Cops9, Cox14, Cox19,
Cox4i1, Cox5a, Cox5b, Cox6a1, Cox6b1, Cox6c, Cox7a1, Cox7a2l, Cox8a, Creb3l3, Csnk2b, Ctnnd1, Cyb5r3, Cyc1, Cyp2b10, Cyp2c55, Cyp2c65, Cyp3a11, Cyp4f16, Dad1, Ddb1, Ddc, Ddx39b, Defa-rs2, Defa31,
Defa4, Des, Dgat2, Dgkz, Dnajc8, Dnpep, Gpt, Dpep1, Dynll2, Eef1b2, Eef1g, Eef2, Efhd2, Egln3, Eif1, Eif3b, Eif3d, Eif3f, Eif6, Elob, Eno1, Eno1b, Etfb, Ets2, Fabp1,
Fam3d, Fau, Fbp2, Fcgrt, Fdx1, Fmo5, Fos, Glud1, Gm10221, Gm10268, Gm10709, Gm11702, Gm12481, Gm12508, Gm16374, Gm19579, GM20253, Gm5526, Gm5805, Gna11, Gnb2, Gpi1, Gpx1, Gpx4, Grn,
Gsdmc, Gsta1, Gstm3, Gstp1, Guca2a, Guca2b, Gucd1, H2-Aa, H2-DMa, H2-Eb1, H2az2, Hadha, Hexa, Hint1, Hmga1b, Hmgn1, Hmgn2-ps1, Hopx, Hsp90ab1, Hspa8, Ifi27l2b, Ifitm3, Ifrd1, Igtp, Kdelr1,
Rbp2, Khk, Krt18, Krt19, Krt8, Ldha, Lgals1, Lgals3, LOC100503055, LOC630855, Lsm4, Ly6m, Mapk3, MARC2, Mdh2, Micos10, Mif, Misp, Mpnd, Mrpl12, Ms4a10, Mt1, Mt2, Psap, Myh11,
Myh14, Myl6, Myl9, Ndufa1, Ndufa11, Ndufa13, Ndufa3, Ndufa5, Ndufa8, Ndufb10, Ndufb7, Ndufb8, Ndufb9, Ndufc1, Ndufs2, Ndufs3, Ndufs7, Ndufs8, Ndufv1, Ndufv3, Nedd8, Nme1, Nomo1, Npc2, Nsfl1c,
Oas1a, Oaz1, Oaz1-ps, Odc1, Ogdh, Papss1, Pdlim1, Pdlim2, Pebp1, Pfdn6, Pgam1, Pgd, Ggt1, Phb2, Phgr1, Plin2, Pnp2, Poldip3, Pom121, Ppa1, Prdx5, Prpsap1, Psma2, Psma5, Psmb10,
Psmb4, Psmb5, Psmb6, Psmb8, Psmb9, Psmc2, Psmc3, Psmc5, Psmd2, Psme1, Psme2, Ptms, Pmp22, Rack1, Ran, Rhoc, Rhou, Rnaset2a, Rpl10, Rpl13, Rpl13a, Rpl14, Rpl17-ps9, Rpl18, Rpl19,
Rpl21, Rpl27, Rpl28, Rpl3, Rpl35, Rpl35a, Rpl36, Rpl36al, Rpl37a, Rpl38, Rpl41, Rpl8, Rplp2, Rpn1, Rps10, Rps11, Rps12, Rps13, Rps14, Rps15, Rps16-ps2, Rps21, Rps27rt, Rps28, Rps3,
Rps5, Rps6ka1, Rps8, Rps9, Rpsa, S100a6, Samm50, Scand1, Sdhc, Selenow, Septin5, Sfn, Sgk1, Slc25a22, Slc25a39, Slc27a4, Slc2a5, Slc39a4, Slc3a2, Slc4a2, Slc51a, Slc5a4b, Smdt1, Smtn, Snrpc,
Snrpd2, Snx17, Spint2, Sprr2a1, St14, Sult2b1, Tagln, Taldo1, Tbcb, Me1, Timm13, Tkt, Tmbim6, Tmem147, Tmsb10, Tnip1, Tomm5, Tomm6, Tpi1, Tpm1, Tpm2, Trim28, Triobp, Tsc22d1, Tuba1b,
Tuba4a, Txn1, Txn2, Ubc, Ube2n, Uba52, Ucp2, Uqcr11, Uqcrc1, Uqcrh, Usp18, Vangl1, Vcp, Vdac3, Vrk3

Down-regulated or lower (235):
1200015M12Rik, 2010106E10Rik, Abcg5, Ace2, Actb, Actg1, Actn4, Actr2, Adamdec1, Adipor2, Aldob, Anpep, Aoc1, Ap3s1, Apaf1, Apob, Apoc2, Arl6ip1, Arpc5, Aspa, Atp1b1, Atp5mc3, AY036118, B2m, B4galnt2,
B4galt1, Bcl2l15, Bpnt1, Bsg, Calm1, Calm2, Calml4, Canx, Capza2, Casp7, Ccni, Cd38, Cdc42, Cdc50b, Cdh17, Cdhr5, Ceacam1, Clec2h, Cltc, Coxfa4, Cpne3, Crot, Scp2, Ctnnb1, Ctsb,
Cyb5b, Cyp2d26, Cyp3a13, Cystm1, Ddx3x, Defa-rs10, Defa24, Defa29, Defa5, Dio1, Dmbt1, Dpp4, Dstn, Dynlrb1, E430024C06RIK, Eif4a1, Enpep, Epb41l3, Epb41l4b, Eps8, Ezr, Fabp2, Fabp6, Fam3b, Fkbp8,
Fth1, Galnt1, Gapdh, Gdi2, Gdpd1, Glrx, Cycs, Gm12191, GM19974, Gm3579, Gm4076, Golm1, Gpx2, Gsr, H2az1, H3f3a, H3f3b, Hba-a2, Hbb-b1, Heph, Hk2, Hsd17b12, Hsp90b1, Igh-VJ558, Igkj1,
Igkv12-46, Igkv8-30, Igsf5, Il18, Itln1, Itm2b, Jchain, Kctd5, Kdelr2, Mpp1, Krt20, Lamp2, Lap3, Laptm4a, Lgals4, LOC100048552, LOC100503721, LOC100504949, Lypd8, Lypla1, Lyz2, Malat1, Man1a, Maoa, Max,
Mdh1, Mep1a, Mep1b, Mme, Mmp7, Mrfap1, Mrpl30, Ms4a8a, Mttp, Muc13, Muc17, Naca, Naip5, Nars1, Ndufs6, Neat1, Net1, Nme2, Nos2, Nrip1, Oat, Ostc, Pdha1, Pdia3, Pepd,
Plac8, Pls1, Ppia, Ppib, Ppp1r14d, Prap1, Prom1, Prr13, Ptma, RAB1, Rdh9, Reep6, Reg3a, Reg3b, Reg3g, Rfk, Rnase4, Rnf128, Rpl17-ps10, Rpl22l1, Rpl26, Rpl31-ps12, Rpl5, Rpl7, Rplp0,
Rps23, Rps25, Rps3a1, Rps7, S100a10, Saa1, Sar1b, Sat1, Sdcbp, Sdhb, Sec13, Sectm1b, Selenop, Serinc3, Serp1, Serpinb1a, Gda, Slc26a3, Slc26a6, Slc34a2, Slc44a4, Slc52a3, Slc5a1, Slc7a9, Smad4,
Smpdl3b, Socs3, Spink1, Spink4, Sptbn1, Sqle, St3gal4, Stap2, Stom, Stt3b, Sumo2, Tceal9, Tifa, Tm4sf20, Tm4sf5, Tm9sf2, Tm9sf3, Tmigd1, Tmsb4x, Tnfrsf1a, Tpd52, Tpt1, Tspan3, Ubb-ps, Upp1,
Uqcrb, Uqcrc2, Vdac2, Vil1, Vmp1, Vnn1, Vps4b, Wdr1, Xbp1, Zg16

Gene set: Klf9 Deficiency mouse GSE6443 sample 674
Study: GSE6443
